# GSE130401 4 V 3 TRAMETINIB HUMAN

Organism: Homo sapiens
Source: Enrichr library RummaGEO DrugPerturbations 2025
Set type: genes differentially expressed after treatment with a drug or compound
Resource: https://rummageo.com/

Up-regulated or higher (680):
CHRNA3, PCDHB10, SDK1, HCRT, TLE3, MICOS10-NBL1, RPS17, LRFN4, ARHGAP4, FCGRT, IRF6, PSEN1, MUTYH, KLHDC1, TSPAN7, ESPNL, FOXN3, TAGLN3, SKIDA1, CIMIP7, CRLF1, C11orf71, CFAP58, RGS4, SLC18A3,
SLC25A38, SELENOV, UFC1, SGF29, SLIT3, FAM163A, DCAF12L2, SLC25A45, GPX7, CHRNB4, SYT17, SLC22A8, FGF11, NHSL2, RAB2B, ROM1, DGLUCY, STC1, RBM3, RPL30, ARMC5, ENO3, ZNF629, PMS2, EPPK1,
PCYOX1L, AAR2, BEND5, SLC35D2, SLC35E2B, N4BP3, TAFA5, DRGX, ADCK1, CKMT1A, PMF1-BGLAP, BDH1, NKX3-1, PRKD1, SLC20A2, PCP4L1, ZNF282, ZDHHC22, CD9, WDR33, SEMA5B, IZUMO4, CCKAR, MARVELD1, TCTA,
CA14, LRRN1, AHRR, AGTR1, CRTC1, SOX18, AGXT, SH3BGRL, TMEM129, NBPF1, RPS13, CYP2U1, CCDC102A, OLFM1, PARL, NFKBIA, TEF, KCP, SMAD7, GPR156, SPATA20, RCOR2, C12orf57, TIMM10B, MCF2L,
RPS27, PNMA2, COQ9, MPZ, TCEA2, PLPP7, PATZ1, LFNG, MTHFR, LTBP3, SARDH, TLE6, RBM8A, KCNJ9, ZNF16, ST6GALNAC5, MROH8, PRDM11, OPRD1, TSNAXIP1, CFAP68, TSPYL4, MRPL13, IGDCC3, SECTM1,
PRDM8, ARFGAP2, HSPA12A, ZBTB3, PTK2B, NCOA5, CCDC7, PTP4A3, CPSF4L, MMP15, GATD3, RTN1, ITGA9, SAP30L, TNFSF18, ZNF395, TSPAN31, CABP1, FARP1, NREP, ISL1, RHOB, ING4, ERG28, BCO1,
MYOG, MMACHC, LBX2, RGPD3, FBXW8, PXMP4, HIPK3, PARP3, TPT1, TMEM179B, PABPC1, TTC8, ITGB7, NPC1L1, FOXD4L1, DDC, GDF9, PTGER1, HOXA13, ATRNL1, ELMO2, ENPP2, ERMAP, SEMA6D, ARHGAP9,
GREB1, PYGB, ERBB2, CZIB, H3-7, AP1G2, KIF26A, SYN2, RPL23, FHL2, APOA1, UBFD1, UBE2D4, RPL39, AFF2, ARNT2, LTK, LASP1NB, RPL34, ITPKB, COL1A2, SYTL3, STRIP1, ACOT11, APLF,
TMEM38A, FGF13, TMEM198, APOE, ACAD10, SRD5A1, TCEAL1, SLC16A2, GKN1, CRTAC1, OTOG, EPHX2, DSCAM, HES6, RPS8, RP9, GSTZ1, CHRND, NCAN, RPS4X, PRKAR1B, PTGES3L, ZDHHC4, DMAP1, TRO,
FAM20C, CHRM4, SOBP, YBEY, ABCD4, ATOH8, C20orf204, SNX21, PTH1R, GRAMD4, RIMS4, IFT46, CERKL, TSC2, HEPH, TIMP4, MANEAL, APBA1, SNAI2, BMERB1, CYP27C1, PCDH8, NEU4, NFATC4, SSTR5,
NOL3, ROBO3, CHST15, VIPAS39, GGT5, FLT3LG, STAC3, BDKRB2, SPON2, RPL29, DQX1, GRK3, ACP5, AFAP1, RASL11B, ZNF517, CIRBP, CCDC163, FOSB, PPM1M, FRMPD1, ZSCAN4, IFI27L2, EFS, ZNF425,
TSC22D1, EMP2, ID2, RALGDS, CCNY, DTX4, LBHD1, CITED1, BCL7A, SMAD6, MIDEAS, VWA1, NEUROD1, ZDHHC1, NUMA1, SMDT1, MAP7, SLC6A17, ELP3, TLX2, ALPL, PNMA1, SPATA31H1, CCDC71L, IDUA,
AVEN, SLITRK1, GPR37L1, USP18, SCAMP5, BIRC7, SLC29A4, PCGF1, PGAM2, PLEKHB1, NECAB3, SNX15, CAMK2A, ACVR1B, PCBP2, SLC22A6, MAPK8IP3, STRA6, ALDH6A1, ARHGEF10L, DCAF5, PSKH1, IGFBPL1, PIGZ, ARVCF,
KHDRBS3, ABCC8, ADCYAP1R1, SNAI1, MFSD11, UBE2L6, ACKR4, EYA1, STAT2, ZNF750, SHD, SMIM14, BTBD6, ADAMTSL2, KCNJ11, SLC25A42, PIGV, PDE2A, ADPRHL1, ADM, AK4, PERP, C1RL, C19orf85, RAB40B,
DNAI4, MAB21L1, SARM1, TMEM151A, SUMF2, GALNT17, SPMIP1, HSD11B2, ZNF48, NBR1, NUDT17, CATSPER3, EMC1, KCNJ10, CCDC9B, DUSP28, RPL36, IVD, CYP4V2, COL14A1, LIMS2, CCDC142, IRGQ, NUTM2E, NSG1,
TSC22D3, WDR45, GJD3, DBNL, FRZB, SCUBE1, CHRM1, SLC25A20, CPAMD8, PQBP1, DOC2B, IGFBP5, GPM6A, TP53INP2, SORCS1, H1-0, PAQR6, ABCA12, MB21D2, CDKN2C, KLHDC2, FAM120AOS, C8orf82, ZNF446, GATA2,
GSE1, PPP1R17, GALC, TSSC4, DEPP1, PCSK1N, SPSB4, ANGPTL4, SEMA3F, CLPB, BMF, ZNF837, ARMCX1, GPRASP2, AFAP1L1, CHST8, PYGM, SHROOM1, PRSS27, RENBP, PLEKHG4, FAM78A, ENOX1, UNC5B, ZNF554,
HEXIM2, POMT2, AANAT, POLR3C, MINDY4, SRGAP2, TKFC, SMG9, HOOK2, EVC, PPAN-P2RY11, LRRC41, MEX3B, SERPINF1, TLN2, CDC42EP4, CFAP95, MAGEL2, NRDE2, PHF2, MREG, ID1, ATP6V1G3, REC8, ATG13,
ARMCX2, NKAIN4, EGFLAM, KLF13, DBH, AKR1C1, CEBPD, MAMDC2, MACROH2A2, ZNF740, SPTBN5, ARHGDIG, ZNF688, ZNF586, MAU2, RPL41, MCF2L2, FAM161B, SRMS, CCDC149, RPL15, NMNAT1, CDK2AP1, ARL10, GFRA2,
ASTN2, INA, ZNF70, TOX4, AREL1, OCA2, ANK1, CHRM2, TMEM273, MPND, CXXC5, VMA22, FKRP, SSTR2, NDRG1, RACK1, ST8SIA2, SNAP91, TMEM169, CPNE1, ZFYVE26, WDR6, ARHGEF9, ZBTB18, ITFG2,
BEX4, EGLN3, RBM20, NTRK1, DOK4, ZNF362, YLPM1, ADAMTS10, TMEM121B, PEX26, SYNGR4, RIMS3, RAB3C, COG8, EFEMP2, GSTT2B, ZCWPW1, FMOD, MYADML2, PGM1, TXNIP, JAM2, HOGA1, RNASEH2C, DNAJC18,
NEK9, DIS3L, PRDM5, ZNF423, TESC, MFAP4, LRRC51, WFIKKN1, ATF5, SLC1A7, NDUFB11, STK4, NRP2, PBLD, ZNF772, USH1C, YPEL4, PCDHB2, TMOD2, DLL3, ABCC6, PGAP2, MAFB, CNTN2, MTG1,
CALY, LDB3, COLEC11, FSD1, ENSA, PPM1H, VAX2, PSTPIP1, RPL37, KLRG1, IFFO1, PYM1, B3GNT9, TMEM35B, ZNF428, VGLL4, CCT6B, PLSCR1, RWDD2B, MFNG, CAND2, PCDHB14, SLC6A2, CDAN1, CYB5D2,
C11orf96, SFT2D3, SCD5, IFFO2, HYKK, SLC25A34, MMP11, DUOX1, GPR146, FNDC5, FLRT1, EXOC3L1, SNTG2, ZSCAN25, NTRK3, SCGB2B2, C1orf50, SEZ6, RBM5, USP11, C1orf54, TK2, DLGAP2, SMIM45, MAGED2,
PYROXD2, MSRA, ADAMTS4, KREMEN1, CREB3L4, DLC1, SLC39A9, RAPGEF1, TSPOAP1, FMC1-LUC7L2, TRAPPC6A, MCC, PHOX2B, RPS11, PCBD2, TTC31, FBXW4, PCOLCE, SEMA6A, C2orf72, EXOSC6, TTLL1, ZFTA, PDCD2, PCDH10,
PPP1R3E, C14orf132, PCDH1, KCTD15, SATB1, PGAP3, NLGN4X, WDR70, IGDCC4, PRRT4, ZMIZ1, SOCS2, MED29, ATXN7L3B, ATP6V1G2, COQ6, PHYHD1, CRB2, TTBK1, ZNF410, SCN3B, KCNC1, ZNF747, PRPH2, TRPV1,
EXD2, RPS3A, TBX3, RIMBP3, PCDHGA2, PIPOX, PLSCR5, EMC10, RPS15A, ZNF436, ARK2C, C1orf216, TFDP2, ASCL1, ZC3H14, RNF112, FCGBP, FAM110A, NTN3, COPZ2, SAMD11, CFAP410, TVP23A, SLC25A23, MVB12B,
CITED4, ACP6, GTF2IRD2B, CTPS2, EML5

Down-regulated or lower (984):
A4GALT, AAK1, ABCA1, ABCB6, ABCC2, ABCC3, ACACA, ACER2, ACOT13, ACSBG1, ACSL1, ACSL3, ACSS3, ADA, ADAM12, ADAM19, ADAM23, ADAMTS1, ADAMTS3, ADGB, ADGRB2, ADGRF4, ADGRG6, ADGRL4, ADIPOR2,
ADRA1A, AFDN, AHNAK2, AHR, AIDA, AJUBA, AK5, AK7, AKR1C3, ALCAM, ALDH3A2, ALDH5A1, ALG13, ALG6, ALS2, AMIGO2, AMN1, AMZ2, ANKEF1, ANKRD27, ANKRD45, ANKS1B, ANO4, ANXA1, AP1S1,
APIP, ARAP2, ARC, AREG, ARHGAP15, ARHGAP18, ARHGAP9, ARHGDIB, ARHGEF3, ARHGEF40, ARHGEF6, ARHGEF7, ARID3A, ARL3, ARL4A, ARMC10, ARMC3, ARSJ, ASMTL, ASPH, ASXL2, ATF3, ATL1, ATP10D, ATP1B3,
ATP6V1E1, ATXN1, AURKA, B3GALNT2, B3GAT1, B4GALT4, BAG3, BAX, BCL10, BCL6, BICC1, BLOC1S5, BLTP3A, BOLA2B, BTAF1, BTBD3, BTG2, BTG3, BTN3A3, BUB1, C12orf75, C17orf58, C1QTNF1, C1QTNF9B, C2CD2,
C3AR1, C5orf46, C7orf33, CADM1, CALM1, CALML4, CAPN2, CAPN6, CARMIL1, CASP4, CASP8, CAVIN1, CAVIN2, CCDC148, CCDC167, CCDC74A, CCDC74B, CCDC77, CCDC85A, CCNB3, CCNE1, CCNYL1, CCT6A, CD36, CD40,
CD55, CD68, CDC42EP1, CDCA7L, CDH11, CDH6, CDK14, CDK15, CDPF1, CDR2, CENPE, CENPS-CORT, CEP162, CEP250, CEP290, CEP41, CETN2, CFAP144, CFAP210, CFAP298, CFAP57, CFAP65, CFAP91, CFAP92, CHODL,
CHRM3, CHTF18, CISD1, CKAP5, CKS2, CLIP4, CLMN, CLN8, CLXN, CMC2, CMPK2, CNKSR2, CNN3, CNST, CNTNAP2, COA1, COA6, COL19A1, COL1A1, COLEC12, COLGALT2, COQ10B, COQ3, CORIN, CORO1C,
COX17, CPA4, CPAMD8, CPED1, CRIM1, CROT, CRY1, CRYZ, CSDC2, CTSC, CTTN, CTXN1, CUBN, CUTC, CXXC1, CYSLTR2, CYSTM1, CYTH1, CYTH3, DAZAP2, DBI, DCAF1, DCT, DCUN1D5, DDAH1,
DDB2, DDX10, DDX60, DESI2, DGKG, DHX32, DIO2, DIRAS2, DKK2, DLX5, DMD, DNA2, DNAAF10, DNAH5, DNAH6, DNAH7, DNAJA1, DNAJC6, DOCK10, DOCK2, DOK7, DPEP2, DRAM1, DSEL, DSTN,
DTNA, DUSP10, DUSP14, DUSP3, DUSP6, DUXA, DYNC1I1, DYNLT2, DYRK3, EBNA1BP2, ECI2, ECM1, EDA2R, EDEM1, EEA1, EEF1E1, EFCAB10, EFCAB14, EFHC1, EFR3A, EGFL7, EIF2AK4, EIF2B3, EIF5A2, ELL2,
EMB, EML4, EMP1, EMSY, ENPP1, ENPP3, EPB41L2, EPHA2, EPHX1, ERAP1, ERBB4, ERICH1, ERICH5, ERMP1, ERRFI1, ESYT2, ETS1, ETV4, ETV5, EVA1A, EXOC2, EXT1, FABP4, FAH, FAM110B,
FAM111A, FAM124B, FAM89A, FAT1, FBXL13, FBXL2, FBXO22, FCGR2A, FDXR, FEM1C, FGF14, FGF5, FGFR4, FHAD1, FHIP1A, FIRRM, FKBP5, FLT1, FMN1, FOSL1, FOXC1, FOXP1, FRMD3, FRMD4A, FRY,
FSAF1, FSTL1, FTCD, FUT9, FZD5, GABBR1, GABRA1, GABRA2, GADD45A, GALNT10, GAPVD1, GARS1, GBE1, GBP2, GCH1, GDA, GDF15, GET1-SH3BGR, GFOD1, GHITM, GJA1, GK, GLB1L2, GLMP, GLO1,
GLRX, GMNN, GMPR, GOLGA7, GOLGA8O, GPAT3, GPN3, GPR137B, GPR155, GPR158, GPR3, GRB14, GREM1, GRID2, GRM8, GSN, GSTM3, GTF2E1, GTF2E2, GUCY1B1, H2AJ, H2BC1, H4C15, HACD1, HAUS6,
HBEGF, HEATR1, HES7, HEXB, HEY1, HIVEP1, HMBOX1, HMGCR, HMGCS1, HOOK2, HPS3, HS3ST3A1, HS3ST3B1, HS6ST3, HSPA4, HSPA4L, HSPB8, HTR4, HTR7, HYDIN, IARS1, IARS2, IDH1, IDH3A, IDS,
IER3, IER5, IFI35, IFI44, IFI44L, IFITM2, IFT57, IGF2BP2, IKBKB, IKBKE, IL13RA1, IL15, IL7, INPP5F, INSIG1, INSYN2B, INTS8, IPO11, IRF2, IRS2, ISCU, ITGA2, ITGA5, ITGB8, ITGBL1,
ITM2A, ITPR2, ITPRIPL2, JADE2, JADE3, JAG1, JAK1, JAKMIP1, JPH1, KAZN, KCNAB1, KCNH8, KCNK1, KCTD20, KCTD9, KDM1B, KIAA0319, KIAA1217, KICS2, KIF13A, KIF13B, KIF16B, KIF20B, KIF21B, KIF24,
KIF3B, KIF9, KIFC3, KLF14, KLF4, KLF6, KLHL13, KLHL4, KPNA2, KRT18, KRT8, KRT80, L3MBTL3, LAMA4, LAMB3, LAPTM4B, LAPTM5, LARP1B, LARP6, LATS2, LDLR, LECT2, LGR5, LHFPL2, LIF,
LITAF, LMNA, LOC102724428, LONRF1, LPL, LRGUK, LRIG1, LRP1B, LRP8, LRRC1, LRRC4C, LRRC8D, LRRFIP1, LRRTM1, LRTM3, LTBP1, LYAR, LYPD6, LYPD6B, LYPLAL1, LYST, MACC1, MAFF, MAFK, MAML2,
MAOB, MAP3K1, MAP3K5, MAPK14, MAPK15, MAPK9, MAPRE2, MARCHF3, MAST4, MASTL, MAT2A, MATCAP2, MATN2, MBOAT7, MCM8, MCUB, MCUR1, MDM2, MELK, METAP1, METRNL, METTL5, MFAP3L, MGARP, MGST1,
MICAL2, MICALL2, MIEN1, MIPEP, MKI67, MKKS, MMP12, MOCS2, MORN2, MOV10L1, MOXD1, MPG, MPP2, MRAP2, MRPL14, MRPL18, MRPL36, MRPL39, MRPS31, MRS2, MSH5, MSMO1, MSRB3, MTCL1, MTO1,
MXI1, MYCBP2, MYH7, MYLIP, MYLK, MYO10, MYO1D, MYOF, MYRIP, NAA20, NABP1, NACC2, NADSYN1, NALCN, NALF1, NAV3, NCAPG2, NCEH1, NDUFAF5, NDUFAF7, NECTIN4, NEDD4L, NEK10, NEK2, NEK3,
NEK6, NEMP1, NFATC2, NFXL1, NFYA, NGEF, NIBAN1, NID1, NIPAL1, NIPAL4, NKD2, NNAT, NOL7, NOM1, NOP16, NPAS2, NPAS3, NPY, NQO2, NR1D1, NR2C2AP, NRCAM, NRG1, NRN1, NRP1,
NSUN2, NT5DC3, NT5E, NTPCR, NTS, NUCB2, NUP133, NUP153, NUP155, NUP160, NUP37, OBSCN, OGFRL1, OPN3, OR14I1, OR2G6, OR2T10, OR2T2, OR2T5, OR2T7, OSBPL10, OSBPL3, OSBPL6, OSMR, OSTF1,
OTULIN, PACRGL, PAK1IP1, PALLD, PALMD, PANX2, PAPSS2, PARD6G, PARN, PARP8, PAXIP1, PCDH11X, PCDH15, PCDH7, PCDHAC2, PCDHGC5, PCMT1, PCNA, PDE4B, PDE8A, PDGFA, PDK3, PDLIM5, PELO, PET117,
PFDN1, PFDN6, PFKP, PGGHG, PHKA1, PHLDA2, PHLPP1, PI15, PIK3R4, PIR, PITPNM1, PKHD1, PKIA, PKN1, PKP4, PLAUR, PLCB1, PLCB4, PLCH1, PLCL1, PLCXD3, PLEKHH2, PLIN4, PLK2, PLK3,
PLPP1, PLXNB2, PNO1, PODXL, POLH, POLK, POLR1G, POLR3G, POPDC2, POPDC3, POSTN, POTEE, POTEI, PPA1, PPARD, PPARG, PPEF1, PPFIBP1, PPHLN1, PPIL6, PPL, PPM1D, PPP2R2B, PRC1, PRDX1,
PRICKLE1, PRKAG2, PRKCA, PRKCD, PRKCSH, PRKX, PRNP, PROSER2, PROX1, PRR20E, PRSS12, PRSS23, PSMA5, PSMG4, PTCHD4, PTGES3, PTHLH, PTPN14, PTPN3, PTPRE, PTPRJ, PTPRK, PTPRN, PTX3, PUM3,
PUS1, PYDC1, QTRT2, RAB12, RAB23, RAB28, RAB29, RAB3IP, RABGGTB, RAD18, RAI1, RANBP9, RAP2B, RAPGEF5, RASSF2, RASSF3, RBBP7, RBL2, RBM44, RBPMS, REPS1, RET, REXO2, RFC4, RFLNB,
RFPL4AL1, RGS20, RGS9BP, RHBDF1, RHOBTB3, RHPN1, RIGI, RIPOR2, RIT2, RND3, RNF182, RNF19B, RNF8, RORA, RORB, RPS10-NUDT3, RPS6KA3, RRAD, RRAS, RSAD2, RTN4IP1, RUMY1, RUMY2, RUMY3, RUMY4,
RUNX1, RUNX2, S100A10, S100A11, SAMD4A, SCD, SCFD2, SCG2, SCGB1D1, SCML1, SCN4A, SCN9A, SDCBP, SEC14L1, SEC14L3, SEC24D, SECISBP2, SEL1L3, SEMA3C, SERPINE1, SERTAD2, SERTAD4, SERTM2, SFRP1, SFXN3,
SH2B3, SH3KBP1, SH3RF1, SHC3, SHISA3, SHTN1, SIPA1L2, SIRPA, SKIC8, SLC16A7, SLC22A23, SLC25A30, SLC29A1, SLC29A2, SLC2A13, SLC2A4, SLC35D1, SLC35E4, SLC35F3, SLC38A1, SLC39A14, SLC39A8, SLC45A3, SLC6A6, SLC7A11,
SLC7A6, SLCO2B1, SLCO3A1, SLCO4A1, SLF1, SLITRK5, SMIM29, SMPDL3A, SMYD3, SNAP25, SNAPC5, SNRNP48, SNRPC, SNTG1, SNX25, SNX5, SNX9, SP100, SP140L, SPA17, SPARC, SPATA13, SPATA6, SPDL1, SPMIP9,
SPRY1, SPRY2, SPRY4, SPTSSB, SQLE, SREBF1, SRGAP2, SRGAP2B, SRPK1, SRPRA, SRPX2, SRXN1, SSH2, SSX2IP, SSX4, ST8SIA1, STARD13, STAT1, STC2, STK17A, STK32A, STK4, STOM, STX8, STXBP5L,
SUDS3, SUGP2, SUPT20HL1, SV2C, SVIL, SYDE2, SYNJ2, SYNPO2, SYT14, SYT4, SYTL4, TACC1, TAF11, TARBP1, TBC1D1, TBC1D4, TBK1, TBX22, TCIM, TCP1, TDO2, TEC, TENT5A, TEX15, TEX2,
TFPI, TGFBI, TIGAR, TIMM21, TIMMDC1, TJP2, TLCD4, TLE4, TLR4, TM4SF1, TMC6, TMED7-TICAM2, TMEM131L, TMEM132B, TMEM14B, TMEM170B, TMEM229A, TMEM231, TMEM243, TMEM52, TMEM87B, TMOD1, TMSB10, TMSB4X, TMTC2,
TMTC4, TMX4, TNFRSF12A, TNFRSF21, TNFSF9, TOMM5, TOMM6, TOX, TPM4, TPMT, TPST1, TRAF3IP2, TRDMT1, TRHR, TRIAP1, TRIB2, TRIM37, TRIM38, TRIM55, TRIP10, TRPM3, TSEN15, TSEN2, TSPAN12, TSPAN8,
TTC13, TTF2, TTLL7, TUB, TUBB2A, TXK, TXNDC5, TXNRD1, TYRP1, UBL4A, UBR2, UCHL3, ULBP1, UPP1, USP25, USP28, USP40, USP53, USP54, UTP25, UTP3, UVRAG, VCL, VDAC1, VEPH1,
VGF, VGLL3, WDR3, WDR90, WWC3, XIRP2, YWHAB, ZEB2, ZFYVE21, ZMAT3, ZNF200, ZNF257, ZNF274, ZNF28, ZNF318, ZNF331, ZNF337, ZNF440, ZNF486, ZNF521, ZNF600, ZNF608, ZNF611, ZNF665, ZNF672,
ZNF677, ZNF706, ZNF761, ZNF792, ZNF799, ZNF816, ZNF83, ZNF841, ZNF880

Study: GSE130401
